Organism: Homo sapiens
Source: Enrichr library L1000 Kinase and GPCR Perturbations
Set type: genes differentially expressed after knockdown, knockout, mutation or overexpression of the named gene
Resource: https://clue.io/

Up-regulated or higher (300):
ABCC6, ACBD3, ADAM18, ADAMTS20, ADAMTS6, ADARB2, ADCY10, ADCY9, AFF2, AIM2, AKAP3, ALMS1, ANKFY1, ANKRD34C, ANXA10, ANXA2P3, APBB1IP, ASMT, ASMTL-AS1, ATP1A3, ATP8B3, BAIAP2L2, BBS7, BST1, BTC,
BTF3, BTG4, C1orf50, C1orf54, C3orf36, C5AR2, CA5B, CACNA1E, CARD9, CAT, CCNC, CCT8, CD248, CD80, CDADC1, CDH7, CDKL1, CEP152, CFAP44, CHAT, CHML, CHMP5, CLCNKB, CNGB3, CNKSR2,
CNOT2, CNOT4, COL19A1, COPE, COPS5, CSNK1D, CTAGE11P, CTNNB1, DDX4, DIAPH2, DIP2A, DIRAS2, DKFZP547G183, DLGAP2, DOC2A, DRD1, DRD4, DYNC2I1, ERC2-IT1, ERP44, ETV3, FAM224A, FBN1, FOLR3, FRMPD4,
FSTL4, FUT9, FYN, FZD7, GABRA6, GABRG2, GAD2, GALR1, GAPDH, GEMIN8, GFI1, GFRA1, GK2, GNAO1, GOLGA6A, GPR85, GPX5, GRIA3, GRIK3, GRM1, GRM7, GTF2B, GTF3C4, GTPBP10, GUCA1A,
H1-5, H2AC15, H2BC3, H3C6, H4C13, HEXA-AS1, HNRNPC, HOXA11, HOXB8, HRH4, HSD17B2, HTR7, HTR7P1, HYAL4, HYDIN, IDH2, IDUA, IGFBP7, IL15RA, IL1RAPL2, IRF2BP1, KCNA2, KIR2DL1, KIR3DX1, KLHL21,
KLHL29, KLHL36, KRT12, KRTAP1-3, KRTAP4-7, LARP7, LGALS13, LIM2, LINC00342, LOC100130331, LOC100287483, LRP12, LRRC19, LUZP1, MAD1L1, MADCAM1, MAG, MAGIX, MAP1S, MARK4, MAX, MEP1B, MFAP5, MGC12488, MMP27,
MRPL41, MSH4, MSI1, MTM1, MTRF1L, MYH1, MYO15A, MYO1F, NAA35, NAP1L2, NBR1, NCKAP1, NMBR, NME8, NPEPL1, NPY2R, NSUN7, OMG, OR2B2, OR2H2, OR2J3, OR2W1, OR3A1, OR6A2, OR7C1,
OR7E87P, OSBPL2, P2RY4, PCDH11X, PCDH11Y, PDE12, PDGFD, PEX5L, PGR, PIK3C3, PJA1, PLIN2, PNLIPRP2, PNMT, PNO1, PPY2P, PRDM10, PRKACB, PRMT8, PRNP, PRY, PSG3, PSG6, PSG9, PSMA6,
PSMB7, PSMD7, PTPRR, PURG, QTGAL, RAB33A, RAC3, RAP1GAP, RAVER2, RBL2, RBM12B-AS1, RBM26, RBM4B, RCAN1, RCAN2, REN, RFC1, RFPL1S, RGP1, RGS5, RIBC2, RIOK3, RIPPLY3, RIT2, RNF170,
RNF32, ROCK2, RPE, RPL3, RPL7, RPS15, RPS2P45, RPS6, RPS6KA6, RRN3P1, RS1, RTL10, S1PR5, SEC14L4, SEPTIN4, SGTA, SH3BGR, SLC25A30, SLC2A4, SLC52A1, SLC9A1, SMCP, SMG7-AS1, SMIM2, SNX5,
SRP19, SS18L1, SSX3, ST3GAL1, STYK1, SYN3, SYNM, TAF7, TAS2R7, TBR1, TBX10, TCP10L3, TEFM, TEKT2, TEX15, TGFB2, THOC5, TIMM22, TMEM177, TMEM74B, TNFRSF8, TNNI3K, TRAF3IP2, TRIB3, TRPC7,
TTLL1, TXNIP, UBQLN4, UNC13A, URI1, UST, VN1R1, VPS53, WDR45B, WRNIP1, WSCD2, XCR1, YIPF4, ZBED4, ZFPL1, ZNF124, ZNF135, ZNF205-AS1, ZNF214, ZNF471, ZNF500, ZNF551, ZNF721, ZNF8, ZXDB

Down-regulated or lower (300):
ABI2, ACAD10, ACADS, ADM, AFG2B, ALDOC, ALKBH4, AMBRA1, ANAPC2, ANKMY1, ANTXR1, APTX, ARAF, ARFRP1, ARMC6, ARMC8, ASB4, ASF1B, ASTE1, ATG13, AUNIP, BAG6, BBLN, BCO1, BIRC5,
BLMH, BNIP1, BORCS8, BRD1, BRD4, BRD7, BTK, C1orf159, C2orf72, CACNG1, CAMTA2, CASP6, CCR10, CD37, CD68, CDC25A, CDC25C, CDCA8, CDHR2, CDSN, CELSR3, CENPO, CEP72, CFAP70, CIAPIN1,
CIC, CIZ1, CLDN15, CNNM3, COA4, COX6A2, CRTC1, CSNK1G1, CST8, CTDP1, CTRL, CTSL, CUZD1, CYP20A1, CYTH1, DBN1, DCAF11, DCAF15, DHRS12, DNAJC16, DNAJC9, DNASE1L2, DNM2, DRC11, DVL3,
DYNC1LI2, DYRK1B, EBP, EDAR, EDN2, EIF5B, ELN, EML2, ENG, EPB41L1, EPN1, ETV6, EYA3, EZH1, F12, FAM168A, FAM66D, FANCC, FBXO41, FCAR, FEN1, FOXP3, FZD8, G6PD, GAMT,
GBA1LP, GFER, GHR, GINS3, GLP1R, GOSR2, GPR45, GPR75, GRAMD4, GRK2, GRTP1, GSTCD, H3-4, HCFC1, HIPK1, HIVEP3, HMGA1, HRC, HYI, IBA57, IKZF4, IL16, INAVA, INTS14, INTS7,
ITGAE, KANK2, KCNK10, KDM3A, KDM4D, KDM8, KIFC1, KLF5, KLHL28, KPNA3, L2HGDH, LEF1, LEPROTL1, LFNG, LILRB3, LMO1, LOC254896, LOC647070, LPCAT4, LRFN3, LUC7L, MANBA, MAP2K6, MAPK8IP3, MARCKSL1,
MARS1, MATN1, MBOAT7, MECR, METTL13, MEX3D, MGMT, MICU1, MOSPD3, MTG1, MTHFD1, MTMR3, MTNR1B, N4BP2L2-IT2, NAP1L4, NCLN, NDST4, NDUFA7, NDUFAF7, NFATC2IP, NFX1, NOC2L, NOC4L, NPRL3, NPTXR,
NPY4R, NRSN2, NT5DC2, NUDT13, NUP107, OGFOD2, ONECUT1, OSBPL10, OSGEPL1, OSM, OXT, PARP4, PATZ1, PAX9, PCBP3, PCNX4, PCYOX1, PDCD11, PELP1, PEX16, PEX5, PFKM, PIK3CD, PIN1P1, PITX2,
PKP3, PLAUR, PLCB2, PLCG1, PNMA2, POGLUT1, POLA2, POLR2J2, PORCN, PPEF2, PPP4C, PRKD1, PRKD2, PRR3, PSMB6, PSMC3IP, PSPH, PTCD1, PTPN6, R3HDM4, RACK1, RCE1, RECQL5, RERE, RFC5,
RHOBTB2, RHOT2, RMND5B, RNF115, RPL24, RPL7A, RRM1, SAA3P, SAFB2, SAGE1, SCNN1G, SEC24C, SEMA6B, SFRP5, SH3BP1, SH3TC1, SH3TC2, SIRT3, SLC11A2, SLC31A1, SLC35E3, SLC35F5, SLC68A1, SLC6A16, SLC7A8,
SLCO1B1, SMG6, SMURF1, SMYD5, SNRNP70, SOX1, SPAG7, SPIB, SPOUT1, SPSB3, STAT2, STK17B, STOML2, STRA6, SYDE1, SZT2, TBC1D13, TBCCD1, TCL1A, TCL6, TELO2, THAP10, THOC1, TINF2, TMPRSS5,
TOP3A, TPI1, TRIM25, TRIM48, TROAP, TUBG1, TWF2, TYMS, UBOX5, UCN, UCP2, UNC13B, VPS33A, WDR18, WDR4, WDR55, WFS1, ZBTB14, ZDHHC6, ZFYVE9, ZGPAT, ZNF142, ZNF428, ZNF768, ZNF813

Gene set: GPR113 knockdown 96h A549
